Organism: Homo sapiens
Source: Enrichr library LINCS L1000 Chem Pert
Set type: genes differentially expressed after treatment with a drug or compound
Resource: https://clue.io/

Up-regulated or higher (110):
ABCG2 ABHD4 ADGRF5 ADO AIF1 AKAP8 AKAP8L AKIRIN1 ALDH1A3 ANOS1 APOE AREG ASCC3 ATF3 BHLHE40 BLCAP BMP2 C1R CCL8 CCN1 CCN2 CCND2 CD163 CD93 CDKN1A
CHERP COL15A1 CTSB CXCL8 DEGS1 DIO1 DUSP14 DUSP7 EEF1D EPAS1 F2R FAM107A FAM171A1 FJX1 FOLR1 FOS FOSB FOSL1 GADD45A GDF15 GPX3 GSTM3 HBEGF HLA-DQA1 HLA-DQB1
HLA-E HMOX1 HSPA6 IER5 IFI27 IFITM1 IGFBP5 IGFBP7 IL32 ITGB2 JAM2 KCTD12 KHDC4 LIMCH1 MACROH2A1 MAFB MAP1B MICAL2 MINDY1 MIR22HG MT1E MT1F MT1H MXRA5 NCAM1
NPDC1 NR3C1 PDE8B PEG3 PER2 PHLDA1 PLAU PLVAP PNMA1 PPIG PRNP PSMB8 PTN RALGDS RAMP1 REG1A RGCC RIOK3 RNASET2 RNF11 RSL1D1 SAT1 SESN1 SMAD3 SRSF11
TF THBD TMEM45A VAMP8 VEGFA WT1 YTHDF1 ZMAT3 ZNF264 ZNF91

Down-regulated or lower (89):
CDK1, TUBB, RAB13, BLMH, GNE, MELK, RRM2, LRRC17, AKR1C2, HMG20B, PRC1, NMI, DPYSL2, MSH2, VAT1, UGP2, UGDH, DEPP1, SAP30, CDC25A, IMPA2, LCN2, PCLAF, ANP32E, FEN1,
MAGED1, CPA3, ANXA2, CDKN3, SMC4, VRK1, YKT6, ATP1B1, PRPS2, LXN, UBE2C, PSIP1, G6PD, TMPO, FANCI, GTF2A2, KIF20A, S100A6, HMGB1, SKIC2, TNFAIP6, FOCAD, CDC20, LMNB1, DLGAP5,
NUSAP1, ADGRG2, CASP7, PAPSS2, RPA3, HSPA8, DNAJA1, MUC5B, JCHAIN, TUBB4B, TMEM50A, GINS2, RANBP1, EZH2, COL5A2, MAN1A1, MREG, H2AX, CENPU, AURKA, AKR1C3, PSMG1, SLC26A2, LTF, GCH1,
NPY1R, PBK, CDC25B, DCK, IGF1R, TOP2A, CILP, CEP55, CCNB2, TLR4, GALE, CCNA2, AKR1C1, TSPAN13

Gene set: LJP005 MCF7 24H-CGP-60474-0.12
